Gene list: LJP005 SKBR3 24H-pelitinib-10
Species: Homo sapiens
Database: Enrichr library LINCS L1000 Chem Pert
Set type: genes differentially expressed after treatment with a drug or compound
Resource: https://clue.io/

Up-regulated or higher (105):
- RELB (RELB proto-oncogene, NF-kB subunit)
- EPHX1 (epoxide hydrolase 1)
- RHOBTB3 (Rho related BTB domain containing 3)
- BIRC3 (baculoviral IAP repeat containing 3)
- HTATIP2 (HIV-1 Tat interactive protein 2)
- PSAT1 (phosphoserine aminotransferase 1)
- ST3GAL5 (ST3 beta-galactoside alpha-2,3-sialyltransferase 5)
- SOD1 (superoxide dismutase 1)
- HSPH1 (heat shock protein family H (Hsp110) member 1)
- H2BC5 (H2B clustered histone 5)
- SCG5 (secretogranin V)
- COL9A2 (collagen type IX alpha 2 chain)
- MVP (major vault protein)
- NEU1 (neuraminidase 1)
- RUBCNL (rubicon like autophagy enhancer)
- DEFB1 (defensin beta 1)
- ID3 (inhibitor of DNA binding 3)
- JMJD6 (jumonji domain containing 6, arginine demethylase and lysine hydroxylase)
- H2BC12 (H2B clustered histone 12)
- PLA2G2A (phospholipase A2 group IIA)
- MMP1 (matrix metallopeptidase 1)
- FABP1 (fatty acid binding protein 1)
- H1-0 (H1.0 linker histone)
- CHI3L1 (chitinase 3 like 1)
- BHLHE40 (basic helix-loop-helix family member e40)
- GPSM2 (G protein signaling modulator 2)
- DNAJB1 (DnaJ heat shock protein family (Hsp40) member B1)
- ATF3 (activating transcription factor 3)
- TICAM1 (TIR domain containing adaptor molecule 1)
- CLDN3 (claudin 3)
- AURKA (aurora kinase A)
- HLA-B (major histocompatibility complex, class I, B)
- H2BC12L (H2B clustered histone 12 like)
- APOE (apolipoprotein E)
- MSMO1 (methylsterol monooxygenase 1)
- ABAT (4-aminobutyrate aminotransferase)
- LGALS1 (galectin 1)
- SYNJ2 (synaptojanin 2)
- EPHB2 (EPH receptor B2)
- SATB2 (SATB homeobox 2)
- HSD11B2 (hydroxysteroid 11-beta dehydrogenase 2)
- TGFBI (transforming growth factor beta induced)
- PHGDH (phosphoglycerate dehydrogenase)
- CRYAB (crystallin alpha B)
- ANKMY2 (ankyrin repeat and MYND domain containing 2)
- AKAP8L (A-kinase anchoring protein 8 like)
- SNX11 (sorting nexin 11)
- DDIT3 (DNA damage inducible transcript 3)
- N4BP2L2 (NEDD4 binding protein 2 like 2)
- DNAJB2 (DnaJ heat shock protein family (Hsp40) member B2)
- CASP7 (caspase 7)
- ERAP2 (endoplasmic reticulum aminopeptidase 2)
- PSPC1 (paraspeckle component 1)
- ALDOC (aldolase, fructose-bisphosphate C)
- WASHC4 (WASH complex subunit 4)
- CBS (cystathionine beta-synthase)
- HSPB8 (heat shock protein family B (small) member 8)
- H2BC8 (H2B clustered histone 8)
- APOBEC3B (apolipoprotein B mRNA editing enzyme catalytic subunit 3B)
- ALDOB (aldolase, fructose-bisphosphate B)
- MMP3 (matrix metallopeptidase 3)
- H2BC6 (H2B clustered histone 6)
- ACBD3 (acyl-CoA binding domain containing 3)
- TOMM34 (translocase of outer mitochondrial membrane 34)
- CKS2 (CDC28 protein kinase regulatory subunit 2)
- BAG3 (BAG cochaperone 3)
- ARL8B (ARF like GTPase 8B)
- ANKRD13C-DT (ANKRD13C divergent transcript)
- VEGFA (vascular endothelial growth factor A)
- NUPR1 (nuclear protein 1, transcriptional regulator)
- RGS2 (regulator of G protein signaling 2)
- MICB (MHC class I polypeptide-related sequence B)
- PAWR (pro-apoptotic WT1 regulator)
- ADM (adrenomedullin)
- NPC2 (NPC intracellular cholesterol transporter 2)
- GNPDA1 (glucosamine-6-phosphate deaminase 1)
- FTH1 (ferritin heavy chain 1)
- SQSTM1 (sequestosome 1)
- CCN1 (cellular communication network factor 1)
- HMGCS1 (3-hydroxy-3-methylglutaryl-CoA synthase 1)
- H2BC7 (H2B clustered histone 7)
- QPRT (quinolinate phosphoribosyltransferase)
- SERPINH1 (serpin family H member 1)
- H1-2 (H1.2 linker histone, cluster member)
- CXCR4 (C-X-C motif chemokine receptor 4)
- CBR3 (carbonyl reductase 3)
- PLK1 (polo like kinase 1)
- GADD45B (growth arrest and DNA damage inducible beta)
- TATDN2 (TatD DNase domain containing 2)
- ABHD4 (abhydrolase domain containing 4, N-acyl phospholipase B)
- HSPA1A (heat shock protein family A (Hsp70) member 1A)
- CD163 (CD163 molecule)
- MT1E (metallothionein 1E)
- SLC39A8 (solute carrier family 39 member 8)
- DDIT4 (DNA damage inducible transcript 4)
- EEIG1 (estrogen-induced osteoclastogenesis regulator 1)
- ZNF91 (zinc finger protein 91)
- DNMBP (dynamin binding protein)
- H2BC9 (H2B clustered histone 9)
- PCDH9 (protocadherin 9)
- HMOX1 (heme oxygenase 1)
- SDCBP (syndecan binding protein)
- PHYH (phytanoyl-CoA 2-hydroxylase)
- HSPA6 (heat shock protein family A (Hsp70) member 6)
- CEP70 (centrosomal protein 70)

Down-regulated or lower (144):
- ACTN1 (actinin alpha 1)
- AKAP1 (A-kinase anchoring protein 1)
- AKAP12 (A-kinase anchoring protein 12)
- AKT1 (AKT serine/threonine kinase 1)
- ANOS1 (anosmin 1)
- AQP3 (aquaporin 3 (Gill blood group))
- ASPH (aspartate beta-hydroxylase)
- ATM (ATM serine/threonine kinase)
- BCHE (butyrylcholinesterase)
- C1QBP (complement C1q binding protein)
- CADPS2 (calcium dependent secretion activator 2)
- CD164 (CD164 molecule)
- CD36 (CD36 molecule (CD36 blood group))
- CD93 (CD93 molecule)
- CES1 (carboxylesterase 1)
- CFD (complement factor D)
- CHGB (chromogranin B)
- CHRDL1 (chordin like 1)
- CKAP4 (cytoskeleton associated protein 4)
- COL1A2 (collagen type I alpha 2 chain)
- COL3A1 (collagen type III alpha 1 chain)
- CORO1A (coronin 1A)
- CP (ceruloplasmin)
- CSTA (cystatin A)
- CYB5A (cytochrome b5 type A)
- CYP4B1 (cytochrome P450 family 4 subfamily B member 1)
- DAPK1 (death associated protein kinase 1)
- DCLK1 (doublecortin like kinase 1)
- DCN (decorin)
- DEPTOR (DEP domain containing MTOR interacting protein)
- DES (desmin)
- DNAJC12 (DnaJ heat shock protein family (Hsp40) member C12)
- DUT (deoxyuridine triphosphatase)
- EGLN3 (egl-9 family hypoxia inducible factor 3)
- EIF4A1 (eukaryotic translation initiation factor 4A1)
- EIF5 (eukaryotic translation initiation factor 5)
- EML3 (EMAP like 3)
- ENC1 (ectodermal-neural cortex 1)
- EPHB4 (EPH receptor B4)
- ERBB3 (erb-b2 receptor tyrosine kinase 3)
- ETNK1 (ethanolamine kinase 1)
- FABP4 (fatty acid binding protein 4)
- FAM3C (FAM3 metabolism regulating signaling molecule C)
- FAR2 (fatty acyl-CoA reductase 2)
- FBLN1 (fibulin 1)
- FGB (fibrinogen beta chain)
- FGG (fibrinogen gamma chain)
- FIS1 (fission, mitochondrial 1)
- FOXA1 (forkhead box A1)
- FXYD3 (FXYD domain containing ion transport regulator 3)
- GALNT14 (polypeptide N-acetylgalactosaminyltransferase 14)
- GAS1 (growth arrest specific 1)
- GOLGA8A (golgin A8 family member A)
- GOLGA8B (golgin A8 family member B)
- GPD1L (glycerol-3-phosphate dehydrogenase 1 like)
- GPM6B (glycoprotein M6B)
- GULP1 (GULP PTB domain containing engulfment adaptor 1)
- HOXB2 (homeobox B2)
- HPGD (15-hydroxyprostaglandin dehydrogenase)
- IFI44L (interferon induced protein 44 like)
- IFRD2 (interferon related developmental regulator 2)
- ITPR1 (inositol 1,4,5-trisphosphate receptor type 1)
- JAG1 (jagged canonical Notch ligand 1)
- KCTD12 (potassium channel tetramerization domain containing 12)
- KRT14 (keratin 14)
- KRT17 (keratin 17)
- KRT7 (keratin 7)
- LAMB1 (laminin subunit beta 1)
- LMCD1 (LIM and cysteine rich domains 1)
- LPAR6 (lysophosphatidic acid receptor 6)
- LRIG1 (leucine rich repeats and immunoglobulin like domains 1)
- LYZ (lysozyme)
- MAFF (MAF bZIP transcription factor F)
- MANSC1 (MANSC domain containing 1)
- MGP (matrix Gla protein)
- MLPH (melanophilin)
- MSL1 (MSL complex subunit 1)
- MYC (MYC proto-oncogene, bHLH transcription factor)
- MYO5C (myosin VC)
- NBN (nibrin)
- NEFL (neurofilament light chain)
- NTS (neurotensin)
- NUSAP1 (nucleolar and spindle associated protein 1)
- OAT (ornithine aminotransferase)
- PARP1 (poly(ADP-ribose) polymerase 1)
- PBX1 (PBX homeobox 1)
- PCCB (propionyl-CoA carboxylase subunit beta)
- PCMTD2 (protein-L-isoaspartate (D-aspartate) O-methyltransferase domain containing 2)
- PDHB (pyruvate dehydrogenase E1 subunit beta)
- PDIA4 (protein disulfide isomerase family A member 4)
- PEG10 (paternally expressed 10)
- PEG3 (paternally expressed 3)
- PIP (prolactin induced protein)
- PLAT (plasminogen activator, tissue type)
- PLN (phospholamban)
- PLSCR4 (phospholipid scramblase 4)
- PON2 (paraoxonase 2)
- PRKCD (protein kinase C delta)
- PRKCH (protein kinase C eta)
- PTGIS (prostaglandin I2 synthase)
- PTGS2 (prostaglandin-endoperoxide synthase 2)
- PXDN (peroxidasin)
- QPCT (glutaminyl-peptide cyclotransferase)
- RAB31 (RAB31, member RAS oncogene family)
- RELN (reelin)
- RNASE4 (ribonuclease A family member 4)
- RRM2 (ribonucleotide reductase regulatory subunit M2)
- RTN1 (reticulon 1)
- S100A2 (S100 calcium binding protein A2)
- S100A7 (S100 calcium binding protein A7)
- SCARB1 (scavenger receptor class B member 1)
- SELENOP (selenoprotein P)
- SERBP1 (SERPINE1 mRNA binding protein 1)
- SERPINB3 (serpin family B member 3)
- SERPINB4 (serpin family B member 4)
- SERPINE1 (serpin family E member 1)
- SLC1A1 (solute carrier family 1 member 1)
- SLC25A6 (solute carrier family 25 member 6)
- SORL1 (sortilin related receptor 1)
- SOX4 (SRY-box transcription factor 4)
- SPON1 (spondin 1)
- SPTSSA (serine palmitoyltransferase small subunit A)
- SRPX (sushi repeat containing protein X-linked)
- SULF1 (sulfatase 1)
- TACSTD2 (tumor associated calcium signal transducer 2)
- TBC1D9 (TBC1 domain family member 9)
- TCN1 (transcobalamin 1)
- TGM2 (transglutaminase 2)
- TM4SF1 (transmembrane 4 L six family member 1)
- TMC5 (transmembrane channel like 5)
- TMEM164 (transmembrane protein 164)
- TMEM165 (transmembrane protein 165)
- TMX1 (thioredoxin related transmembrane protein 1)
- TNFSF10 (TNF superfamily member 10)
- TOX3 (TOX high mobility group box family member 3)
- TP63 (tumor protein p63)
- TPM2 (tropomyosin 2)
- TSPAN3 (tetraspanin 3)
- UBE3C (ubiquitin protein ligase E3C)
- WNT5A (Wnt family member 5A)
- WWTR1 (WW domain containing transcription regulator 1)
- XIST (X inactive specific transcript)
- YBX3 (Y-box binding protein 3)
- ZMIZ1 (zinc finger MIZ-type containing 1)
